Organism: Homo sapiens
Source: Harmonizome dataset CMAP Signatures of Differentially Expressed Genes for Small Molecules
Set type: small molecule perturbation
Association: gene-small molecule associations by differential expression of gene following small molecule perturbation
Measurement: gene expression by microarray

Increased expression (99):
- SNHG14 (small nucleolar RNA host gene 14)
- PSAT1 (phosphoserine aminotransferase 1)
- DCAF1 (DDB1 and CUL4 associated factor 1)
- AFG2B (AAA ATPase AFG2B)
- LY6H (lymphocyte antigen 6 family member H)
- RNF126P1 (ring finger protein 126 pseudogene 1)
- ZNF37BP (zinc finger protein 37B, pseudogene)
- OR7E24 (olfactory receptor family 7 subfamily E member 24)
- MYL4 (myosin light chain 4)
- PDE1C (phosphodiesterase 1C)
- SLC7A8 (solute carrier family 7 member 8)
- STX2 (syntaxin 2)
- KMT2A (lysine methyltransferase 2A)
- SPRY1 (sprouty RTK signaling antagonist 1)
- TBX5 (T-box transcription factor 5)
- SNCAIP (synuclein alpha interacting protein)
- LEF1 (lymphoid enhancer binding factor 1)
- NPPA (natriuretic peptide A)
- CHST7 (carbohydrate sulfotransferase 7)
- DOCK5 (dedicator of cytokinesis 5)
- ABCA7 (ATP binding cassette subfamily A member 7)
- ZNF155 (zinc finger protein 155)
- VWA5A (von Willebrand factor A domain containing 5A)
- PSG9 (pregnancy specific beta-1-glycoprotein 9)
- DST (dystonin)
- NF2 (NF2, moesin-ezrin-radixin like (MERLIN) tumor suppressor)
- A2M (alpha-2-macroglobulin)
- NPY6RP (neuropeptide Y receptor Y6, pseudogene)
- MCF2L (MCF.2 cell line derived transforming sequence like)
- ADPRM (ADP-ribose/CDP-alcohol diphosphatase, manganese dependent)
- BCAT2 (branched chain amino acid transaminase 2)
- RBM17 (RNA binding motif protein 17)
- ATP1A3 (ATPase Na+/K+ transporting subunit alpha 3)
- H3C2 (H3 clustered histone 2)
- PCNX1 (pecanex 1)
- SPTBN1 (spectrin beta, non-erythrocytic 1)
- SPOCK2 (SPARC (osteonectin), cwcv and kazal like domains proteoglycan 2)
- BCAN (brevican)
- RBFOX1 (RNA binding fox-1 homolog 1)
- IL22 (interleukin 22)
- ERN1 (endoplasmic reticulum to nucleus signaling 1)
- TGM2 (transglutaminase 2)
- EMCN (endomucin)
- CFAP410 (cilia and flagella associated protein 410)
- SOX15 (SRY-box transcription factor 15)
- SYNC (syncoilin, intermediate filament protein)
- RHOH (ras homolog family member H)
- PHF8 (PHD finger protein 8)
- KIFC3 (kinesin family member C3)
- SPDEF (SAM pointed domain containing ETS transcription factor)
- NLRX1 (NLR family member X1)
- JAG1 (jagged canonical Notch ligand 1)
- AFDN (afadin, adherens junction formation factor)
- FOXN2 (forkhead box N2)
- CEACAM5 (CEA cell adhesion molecule 5)
- TRPV1 (transient receptor potential cation channel subfamily V member 1)
- INKA2 (inka box actin regulator 2)
- VPS13C (vacuolar protein sorting 13 homolog C)
- IFNA17 (interferon alpha 17)
- ARHGDIB (Rho GDP dissociation inhibitor beta)
- TENT5C (terminal nucleotidyltransferase 5C)
- ARTN (artemin)
- SAFB (scaffold attachment factor B)
- TUBA3C (tubulin alpha 3c)
- FSCN1 (fascin actin-bundling protein 1)
- MCAM (melanoma cell adhesion molecule)
- SIGLEC7 (sialic acid binding Ig like lectin 7)
- CACNA1S (calcium voltage-gated channel subunit alpha1 S)
- BCL2L10 (BCL2 like 10)
- EGFR (epidermal growth factor receptor)
- ZNF175 (zinc finger protein 175)
- SLC22A4 (solute carrier family 22 member 4)
- SCNN1B (sodium channel epithelial 1 subunit beta)
- MFAP3L (microfibril associated protein 3 like)
- LOC202181
- ARMCX4 (armadillo repeat containing X-linked 4)
- KYNU (kynureninase)
- TBC1D30 (TBC1 domain family member 30)
- CALCR (calcitonin receptor)
- CD58 (CD58 molecule)
- PBX2 (PBX homeobox 2)
- CYRIB (CYFIP related Rac1 interactor B)
- IGFBP3 (insulin like growth factor binding protein 3)
- LOC399491
- TNKS2 (tankyrase 2)
- RAD52 (RAD52 DNA repair protein)
- LY6G6E (lymphocyte antigen 6 family member G6E (pseudogene))
- PODNL1 (podocan like 1)
- MRM1 (mitochondrial rRNA methyltransferase 1)
- RNASEH2B (ribonuclease H2 subunit B)
- EXOSC1 (exosome component 1)
- NTF3 (neurotrophin 3)
- CYP3A5 (cytochrome P450 family 3 subfamily A member 5)
- ARFGEF2 (ARF guanine nucleotide exchange factor 2)
- IL2 (interleukin 2)
- HP (haptoglobin)
- GABRA5 (gamma-aminobutyric acid type A receptor subunit alpha5)
- TRPM3 (transient receptor potential cation channel subfamily M member 3)
- HIRA (histone cell cycle regulator)

Decreased expression (99):
AAR2, ALPK1, ARAP1, ARC, ARRB1, ASB9, ASPHD1, ATP13A2, CCNO, CDK3, CDKL3, CHST10, CLCF1, CLSPN, CLSTN2, CNR2, CORO7, CTSV, DNAJA4, EGFL7, EOGT, EPHA2, EPN2, ERCC4, F3,
FAM131A, FGD1, FSTL3, GAA, GAMT, GMPR, GNB1L, GRB7, GRPR, HDAC5, HOXC10, HSD17B1, IRX4, JADE1, KIZ, KLHL25, LOC257152, LRFN3, LRRC20, LZTFL1, LZTR1, MAFG, MAP3K6, MBTPS2, MCC,
METTL4, MMP9, MPI, MYLIP, NAV2, NDE1, NPIPB3, OR7E156P, P3H1, PGP, PPM1F, PRICKLE3, RNF31, RNF43, RPAP1, RPH3AL, S100A4, SDC3, SH2B3, SLC16A2, SLC2A8, SLC3A1, SMARCD3, SNUPN, SNX16,
SOX3, SP1, SPINK4, ST3GAL5, STRA6, SULT4A1, SUV39H2, TAF15, TFF2, TMEM120B, TYK2, UBXN6, UPP1, VASH1, VEGFB, VPS11, XRCC3, ZBTB22, ZMYM3, ZNF134, ZNF205, ZNF280D, ZNF492, ZNF552

Set: famotidine-1529
